Zfp36L1-Deficient Mz Wt Fo GSE79632 1
Mus musculus, Enrichr library RNAseq Automatic GEO Signatures Mouse

Study: GSE79632
Set type: genes differentially expressed between conditions of a GEO RNA-seq study

Up-regulated or higher (250):
Abhd2, Abl2, Acin1, Acvr1b, Adipor2, Agap2, Ago1, Akt3, Alg10, Ankrd52, Ap1s3, Arhgef18, Atl3, Atxn1l, Atxn7l3, B3gnt5, Bach1, Bak1, BC005537, Bcl6, Bcl9, Bicra, Bptf, Brpf3, Brwd3,
Cbl, Cbx5, Ccdc50, Ccnk, Cdkn1b, Cds2, Cenpb, Cert1, Cflar, Chd4, Chd8, Chml, Chst3, Cic, Clec2d, Cmah, Cpsf7, Cramp1, Csnk2a1, Ctdsp1, D17H6S53E, Dcp2, Ddx17, Ddx23, Ddx6,
Dhx9, Diaph1, Dusp3, Dynll2, Eif4ebp2, Elk4, Epc2, Eya3, Fam98b, Fau, Fbxl19, Fbxl20, Fbxo11, Fgd3, Fhod1, Foxk1, Foxo3, Foxo4, Fus, Fxr1, Gabpb2, Gatad2b, Gdf11, Gigyf1, Gimap8,
Glul, Gm10052, Gm14296, Gm15899, Gm20716, Gm2223, Gm28438, Gm5148, Gm5641, Grap2, Gtpbp2, H2-Eb2, H2-Q4, Helz2, Hexim1, Hipk1, Hnrnpa0, Hnrnpa3, Hnrnph1, Hnrnpul2, Hsd17b11, Ighv8-8, Il6ra, Ino80, Isoc2a,
Jade2, Jrkl, Kat6a, Kcnb1, Kctd12, Kif1c, Kif21b, Kmt2b, Kpnb1, Kri1, Lbh, Lpar2, Luc7l2, Maml1, Map3k9, Map4k2, Map4k4, Marchf6, Marf1, Mars2, Mbd6, Mdc1, Mecp2, Med13, Midn,
Mier1, Mllt6, Mon2, Ms4a6c, Msi2, Mtss1, Mtx3, Myh9, Neurl4, Nfatc2ip, Nfya, Nipal3, Nphs1, Nsa2, Orai2, P2ry10b, Pafah1b1, Paip1, Pag1, Parp4, Pax5, Pbx2, Per1, Pgap1, Phlpp2,
Picalm, Pigm, Pip4k2b, Pitpnm2, Ppp1r9b, Ppp3cb, Prpf8, Prr12, Prrc2a, Prrc2b, Cap1, Ptpn23, Pum2, Purb, Rab5c, Rad21, Rad23b, Rad54l2, Rap2c, Rbm15, Rc3h1, Rgp1, Rhot2, Rpia, Rpl10,
Rpl12, Rpl28, Rpl31, Rpl5, Rprd2, Rps12, Rps15, Rps6ka3, Rsbn1l, Samd9l, Sav1, Scml4, Scrib, Sec61g, Setd1a, Setd1b, Setd5, Setd7, Sfpq, Sike1, Slc25a37, Slc39a1, Smcr8, Socs4, Socs7,
Sp1, Sptan1, Ssh3, St3gal1, St6gal1, Stk11, Stk24, Sympk, Syne3, Tab2, Taf15, Tardbp, Tatdn2, Tbc1d13, Tcf20, Tctn1, Tlr9, Tmem87a, Tnk2, Tnrc6a, Trib2, Trim41, Trim56, Ubxn7, Uprt,
Usf2, Usf3, Usp34, Vat1, Vps13d, Wdr26, Wdr76, Wipf1, Xiap, Zbtb33, Zbtb37, Zbtb4, Zbtb6, Zbtb7b, Zc3h4, Zc3h7b, Zfp217, Zfp318, Zfp608, Zfp626, Zfp652, Zfp865, Zfp91, Zscan25, Zscan26

Down-regulated or lower (250):
2510039O18Rik, Abcb1a, Abcb8, Abhd12, Abhd17a, Abhd17c, Ackr3, Ahcyl2, Akr7a5, Amfr, Antkmt, Arf5, Arsb, As3mt, AW011738, Bcap29, Bcar3, Bid, Blnk, Bola3, Borcs7, Btbd1, Bzw2, Calhm6, Camkmt,
Capn2, Cd1d1, Cd86, Cd9, Cebpb, Cept1, Cfp, Chka, Cipc, Clic4, Cnpy3, Cog8, Coq8a, Cox18, Cox5a, Csf2rb, Ctsb, Ctsz, Cyb561a3, Cyfip1, Cyp39a1, Daglb, Dcun1d5, Derl1, Dglucy,
Dph1, Dph5, Dram2, Dtnbp1, Dtx1, Dynlt1-ps1, Efhd2, Eif1, Ell3, Emb, Endod1, Eri3, Ext2, Fam174a, Fbl-ps2, Fbxo9, Fbxw5, Fcrl5, Fth1, Gatad2a, Glrx5, Gltp, Gm12481, Gm12896, Gm12918,
GM15662, Gm21769, Gm4332, Gm6565, Gm9843, Gns, Golga7, Gpr18, Grip2, Grn, Gtf3a, Gusb, Gypc, H2aj, H2ax, Hck, Hes1, Hmgn3, Hsd17b8, I830077J02Rik, Ighj1, Ighj2, Ighj3, Ighj4, Igkj1,
Igkj2, Igkj4, Igkj5, Iglj3, Il9r, Immp2l, Irak1, Irf2bp1, Itm2b, Itm2c, Jaml, Jtb, Kcnk5, Klhl5, Lair1, Ldlrad3, Lpcat2, Ltk, Map2k3, Marcks, Matk, Meis3, Mettl21a, Mfhas1, Minpp1,
Mocs3, Mgat2, Mospd3, Mplkip, Mrps24, Mrps26, mt-Atp8, Mtx2, Myl4, Myof, Mzb1, Naa12, Nab1, Nagpa, Ndfip1, Nebl, Nedd4, Nedd9, Nfatc1, Nfkbid, Nherf1, Nudt19, Pabir1, Pacc1, Pacsin2,
Panx1, Pcbp1, Pde4a, Pde4d, Pdia4, Pgls, Pgp, Phc2, Pigp, Pik3r4, Pip4k2a, Pkib, Plbd1, Pld4, Plpp3, Plxnc1, Pnrc1, Polr2m, Prf1, Prpsap1, Psenen-ps, Psmd5, Ptpn14, Ptpn22, Qng1,
Rab11a, Rab24, Rab2a, Rasgef1b, Rfxap, Rgs18, Rhbdf1, Rheb, Rnaset2b, Rnf130, Rnf187, Rnpep, Rpl10-ps1, Rps13-ps2, Rps27a-ps3, Rps6-ps4, Rps6ka1, Rsrp1, Rsu1, S1pr1, S1pr3, Scand1, Cd36, Selenof, Serpine2,
Aig1, Sfxn1, Sh3bp1, Slc20a2, Slc25a39, Slc25a4, Slc39a6, Slc66a1, Slc75a1, Smim20, Snd1, Ssbp1, Stom, Sumo1, Sys1, Tfdp1, Tm6sf1, Tmbim4, Tmem123, Tmem243, Tmem70, Tmem9b, Tnfrsf21, Tpst2, Traf1,
Tram1, Trim27, Trim35, Trim8, Tspan31, Uba52rt, Ubac2, Ube2r2, Uri1, Uvrag, Vapa, Vcf1, Wdr6, Wrnip1, Xtbd1, Xxylt1, Ybx3, Yipf4, Ythdf2, Zc3h12c, Zdhhc14, Zdhhc6, Zdhhc7, Zfp574, Zfp706
